Organism: Homo sapiens
Source: Harmonizome dataset LINCS L1000 CMAP CRISPR Knockout Consensus Signatures
Set type: gene perturbation
Association: gene-gene associations by differential expression of gene A following perturbation of gene B
Measurement: gene expression by L1000 assay

Increased expression (250):
IGFBP5, MGP, GNAS, KANK2, AKR7A2, PRDX2, RPS4Y1, MAP7, USP7, TSPAN13, RGS5, TMT1A, PRKACB, NR2F1, TMSB15A, PCP4, FGFR3, SDC2, FBLN1, SLC6A8, COL6A2, RAD23B, FASN, AGR2, PAX5,
NETO2, HMGB3, PSD3, LPCAT1, HOXC6, ADIRF, SCD, OLFM1, PTCH1, RAPSN, CHGB, TGFBI, TBC1D16, TIMP3, CHRDL1, MYH11, CST3, CEBPA, ZCCHC14, KCND3, TBL1X, COL6A1, MKNK2, TOB1, TMEM158,
GNG11, ZNF423, FADS1, TBC1D9, CCNB2, TGFB1I1, CDKN2A, SPARC, CACNA2D2, SELENOP, PLTP, KIF20A, FRZB, DPYSL2, LAMB1, DACH1, G0S2, SPARCL1, GPSM2, SKP2, ALDH3A2, SPON2, STK39, BRD2, TYROBP,
SSX2IP, SRRM2, LAMP5, PBK, CD99, RAMP1, MAFB, WASF1, SLIT2, KCNK3, PLN, RNF167, RACGAP1, ABCC5, MFAP4, ADCY1, MPRIP, ADGRF5, CBX6, STC1, TRAF5, EPHX1, FSTL1, CCL19, NRN1,
PRRC2A, MAF, TNC, INSIG1, DPM3, TAF15, PCOLCE, LAMA5, PAX6, OGDH, SERPINF1, ALDH1A3, SFTPD, IGFBP2, LMO3, CPB1, MAML1, SIDT2, DYNLL1, LEF1, HNRNPA0, ASPN, TECR, SLC37A4, BNIP3,
CRISPLD2, NBPF10, CD320, CHKB, TCF4, EPS8, SFTPC, ACADVL, EML3, CASP2, LTBP2, SHOX2, ARHGEF40, FAM120A, MID1, ZMIZ1, IL13RA2, APOLD1, DDHD2, CCDC92, CD302, CENPU, DNM1, RALGDS, SPOCK1,
CTSZ, FOXF1, NRGN, TGM2, NMU, ITGB3BP, NBL1, MAN1A2, ELN, PHACTR2, SPRY2, ANPEP, GRIA2, SYNE2, KDM5D, CLU, CTSL, BACE1, OTUD3, ITPR3, METRN, KCNE4, LAMA4, EFNB2, C1R,
LYZ, MOK, EFHD2, MAOA, ESPL1, COXFA4L2, FAM13A, PPP1R3C, LMNB1, KIAA0232, SFTPA2, SYNE1, ARB2A, SLC26A2, GEM, NR2F6, CUX1, AUTS2, TBC1D9B, CDK13, PTGDS, PDPK1, PURA, PLPP1, SERPING1,
MIOS, ID1, EDNRA, CADM1, EIF4G1, TIMELESS, HGSNAT, ATP5ME, PNISR, FBXO5, EMP2, CCNF, DHFR, DESI1, PDZRN3, ZBTB16, PRRC2B, SYT1, TOP2A, CDC20, ALDH3A1, ELOVL6, THBS4, LPAR1, SMARCA4,
NUDT11, ADGRG2, PDE10A, TACC3, DVL1, TMEM106B, LGR5, AKAP12, HIRA, PLCB3, CENPF, DPYSL3, PTTG1, LOXL1, IRS1, DDR2, REG3A, ISYNA1, DDAH1, SFTPB, SAP30, UNC119B, PLAT, TFF3, GUCY1A1

Decreased expression (250):
TNFSF10 PUF60 SCGB2A1 CA2 ATF3 ANXA3 KRT14 VNN1 IL32 GAPDH CASP10 SCGB1D2 GABRP KLK5 ALOX5AP ANXA1 CXCL10 PADI2 ABCG2 XIC OXTR KLK10 PDZK1IP1 MCTP1 HSPA2
LAPTM4B FCGBP LGALS13 MYOF KRT17 ABLIM1 COG7 PRSS21 IKBKE IKZF1 CRYAB KLK7 LGALS4 CLDN8 GRAMD2B IFI27 KRT5 SLPI TUBB2A CD200 KRT23 FOLR1 PDE4B PKP2 GPRC5B
BBOX1 CARMIL1 S100A7 GRB7 IL15 SELENOW F2RL1 DEFB1 BIRC3 LCP1 SLAMF7 SCGB2A2 AIM2 HACD1 LTF TACSTD2 CCN2 FABP7 DUSP11 DOK5 SAT1 P2RX4 HSPA6 PEG10 OPTN
TM4SF4 ZFP36 KLF6 GASK1B KLK8 TIMM22 WWC1 CALML5 ARL14 CTSG NSG1 PRKCQ CD59 EPCAM KRT15 VAMP8 CSTA MYBPC1 TANK GRAMD1C H2AC6 KRT1 TM4SF1 TNIK DAPK1
THBS1 CHAC1 LCN2 UGT2B28 CAPG FAR2 PAK1 RALB TNFSF4 HSPA1A KRT7 SNCA ASRGL1 SLC2A3 PROM1 PTPN7 ALDH1A1 CXCL11 DSP SPON1 AZGP1 PRTN3 KLK11 S100A8 AZIN1
KLK6 PTPRZ1 GATA6 ARHGAP12 IFIT3 MVP PLEKHB1 SOX9 MYRF KRT81 RIPK2 S100A9 BAMBI H2BC5 ETHE1 HAL SHTN1 PRG2 SELL LAMC2 SERPINB8 SLC7A7 RAB11FIP1 DDX11 HSPA12A
PPP1R15A AGPS PTHLH ANO10 SULT1C2 CYBRD1 APOL2 GALNT6 CYB5R1 AMDHD2 RRAS CCR7 SCN3A IFIH1 RELB SOX10 RRAS2 KRT16 LCP2 YWHAZ PPP2CB KYNU HDAC9 CYP1A1 PPA1
PON3 MMP7 PSTPIP2 CLEC2D CD86 IL15RA TRAF3IP2 EDN1 SLC12A8 PIP AP1M2 CMAHP SLC67A1 CLEC2B ANXA2 MUC16 EGR2 ERBB4 VTCN1 CLDN10 NPIPB3 FXYD5 AKR1B10 DYRK4 CASP1
CYC1 PGAP3 GSDMB SST CCL20 PECR CXCL5 GCNT3 SLC17A5 EGR1 ATP6V1C1 TDRD7 MAFF FGF1 RGS1 STK38L PSMB5 CASP8 FGF9 RGS20 KCNN4 HPGD CX3CR1 PBX3 MYO6
DEPP1 IRF1 DDX21 TFEC ENTREP1 RGCC MIA CYTIP CLNS1A CYBB FGB GTF2H1 SERHL2 EIF3F TGFBR2 MYOM2 TNFRSF11A MYO1C DKK1 IL1R2 NDFIP1 CDSN MAOB TRIM21 ACAA1

Gene list: TGFB2
transforming growth factor, beta 2. This gene encodes a member of the transforming growth factor beta (TGFB) family of cytokines, which are multifunctional peptides that regulate proliferation, differentiation, adhesion, migration, and other functions in many cell types by transducing their signal through combinations of transmembrane type I and type II receptors (TGFBR1 and TGFBR2) and their downstream effectors, the SMAD proteins. Disruption of the TGFB/SMAD pathway has been implicated in a variety of human cancers. The encoded protein is secreted and has suppressive effects of interleukin-2 dependent T-cell growth. Translocation t(1;7)(q41;p21) between this gene and HDAC9 is associated with Peters' anomaly, a congenital defect of the anterior chamber of the eye. The knockout mice lacking this gene show perinatal mortality and a wide range of developmental, including cardiac, defects. Alternatively spliced transcript variants encoding different isoforms have been identified. [provided by RefSeq, Sep 2010] (NCBI Entrez Gene Database, 7042)
Link: https://ncbi.nlm.nih.gov/gene/7042
